Gene list: bmi1 17452456 medulloblastoma lof human gpl570 gds2724 (part 3 of 3)
Species: Homo sapiens
Database: Enrichr library TF-LOF Expression from GEO
Study: GDS2724
Set type: genes differentially expressed after knockdown, knockout, mutation or overexpression of the named gene
Resource: http://www.ncbi.nlm.nih.gov/geo/

Up-regulated or higher, continued:
PDPR PDS5A PDS5B PDXDC1 PDXK PDZD2 PDZD8 PDZK1IP1 PEA15 PEAR1 PEBP1 PEDS1 PEDS1-UBE2V1 PEF1 PEG10 PEG3 PELO PEMT PENK PEPD PER3 PERP PET100 PEX11A PEX11B
PEX12 PEX13 PEX14 PEX19 PEX2 PEX3 PEX5L PEX7 PFDN2 PFDN4 PFDN5 PFDN6 PFKL PFKP PFN2 PFN4 PGAM1 PGAP1 PGAP4 PGBD4 PGCKA1 PGF PGGT1B PGK1 PGLS
PGLYRP2 PGM1 PGM2 PGM2L1 PGM3 PGPEP1 PHACTR2 PHACTR4 PHAF1 PHAX PHC2 PHC3 PHF1 PHF12 PHF14 PHF19 PHF2 PHF20 PHF20L1 PHF21B PHF23 PHF3 PHIP PHKG2 PHLDA1
PHLDB2 PHPT1 PHYH PHYKPL PI15 PI16 PI4K2B PI4KB PIAS1 PIAS2 PICALM PID1 PIERCE2 PIEZO1 PIF1 PIGB PIGC PIGG PIGK PIGM PIGO PIGQ PIGU PIGY PIK3C2A
PIK3C2B PIK3C3 PIK3CD PIK3R1 PIK3R3 PIK3R4 PILRB PIN4 PIP4K2A PIP4K2C PIP5K1A PIR PIRT PISD PITPNA PITPNB PITPNC1 PITPNM2 PKD1 PKD1P1 PKD2 PKDREJ PKIA PKIB PKM
PKMYT1 PKN2 PKNOX2 PKP1 PKP4 PLA2G12A PLA2G15 PLA2G2F PLA2G6 PLAAT3 PLAAT4 PLAG1 PLAT PLAU PLAUR PLBD1 PLBD2 PLCB1 PLCB4 PLCG1 PLCH1 PLCL1 PLCXD1 PLD2 PLD4
PLEC PLEKHA2 PLEKHA4 PLEKHA6 PLEKHA8 PLEKHF1 PLEKHG1 PLEKHG3 PLEKHG4 PLEKHG4B PLEKHH1 PLK2 PLK3 PLN PLOD1 PLOD2 PLPBP PLPP1 PLPP2 PLPP3 PLPP5 PLPP6 PLPPR5 PLS1 PLS3
PLSCR1 PLSCR3 PLSCR4 PLXDC2 PLXNA1 PLXNA2 PLXNA3 PLXNB1 PLXNB2 PLXNC1 PLXND1 PMCH PMEPA1 PML PMP22 PMS2CL PNISR PNKD PNKP PNMA2 PNMA6A PNMA8A PNN PNP PNPLA3
PNPLA6 PNPLA8 PNPT1 PNRC2 POC1B PODXL POFUT2 POFUT4 POGK POGLUT1 POGLUT2 POGLUT3 POLDIP3 POLE3 POLH POLK POLM POLQ POLR1D POLR1F POLR1H POLR2B POLR2C POLR2E POLR2G
POLR2H POLR2J2 POLR2J4 POLR2K POLR2L POLR3E POLR3GL POLRMT POM121C POMGNT1 POMGNT2 POMP POMT1 POMT2 PON2 POP4 PORCN POT1 POU2AF3 POU2F2 POU4F1 POU6F2 POU6F2-AS2 PPA1 PPA2
PPARA PPARGC1A PPARGC1B PPDPF PPFIA1 PPFIBP1 PPHLN1 PPIA PPID PPIG PPIL2 PPM1A PPM1F PPM1K PPME1 PPP1CA PPP1CB PPP1R11 PPP1R12C PPP1R14B PPP1R15A PPP1R2 PPP1R21 PPP1R26 PPP1R3E
PPP1R7 PPP1R8 PPP2R1B PPP2R2A PPP2R2C PPP2R2D PPP2R3A PPP2R5C PPP2R5D PPP2R5E PPP3CA PPP3CB PPP3CC PPP4C PPP4R1L PPP4R2 PPP4R3B PPP4R4 PPP5C PPP6C PPP6R2 PPP6R3 PPRC1 PPTC7 PPWD1
PQBP1 PRC1 PRDM4 PRDX2 PRDX4 PRDX5 PRDX6 PRELID3B PREPL PRICKLE1 PRIM1 PRKAA1 PRKAA2 PRKAB1 PRKACB PRKAG1 PRKAG2 PRKAG2-AS1 PRKAR2B PRKCA PRKCB PRKCSH PRKCZ PRKD1 PRKD2
PRKD3 PRKDC PRKG1 PRKRIP1 PRKX PRMT6 PROM2 PROSER1 PROSER2-AS1 PROSER3 PROX1 PRP4K PRPF18 PRPF31 PRPF38A PRPF38B PRPF40A PRPF6 PRPS1 PRR11 PRR13 PRR14L PRR16 PRR19 PRR5L
PRRC1 PRRC2C PRRX1 PRSS8 PRTFDC1 PRUNE1 PRXL2C PSAP PSAT1 PSD PSD4 PSEN1 PSEN2 PSG9 PSIP1 PSMA1 PSMA2 PSMA3-AS1 PSMA4 PSMA6 PSMB1 PSMB3 PSMB4 PSMB5 PSMB6
PSMB7 PSMB8 PSMB9 PSMC1 PSMC2 PSMC4 PSMC5 PSMC6 PSMD1 PSMD10 PSMD12 PSMD13 PSMD4 PSMD5 PSMD6 PSMD7 PSME2 PSME3IP1 PSMF1 PSMG2 PSMG4 PSPC1 PSPH PSTPIP2 PTBP1
PTBP2 PTCD3 PTCH1 PTDSS1 PTEN PTER PTGER4 PTGES2 PTGFRN PTGR1 PTGR3 PTHLH PTK7 PTMA PTN PTP4A1 PTP4A2 PTPDC1 PTPN11 PTPN14 PTPN18 PTPN22 PTPN3 PTPRB PTPRD
PTPRF PTPRG PTPRJ PTPRK PTPRM PTPRO PTPRS PTRHD1 PTS PUDP PUM1 PUM2 PURG PUS7 PVR PVT1 PWRN2 PWWP3B PXDC1 PXDN PXK PYROXD2 QDPR QKI QPRT
QRSL1 QSOX1 QSOX2 R11654 R16784 R20647 R39769 R40699 R41296 R44149 R49389 R63757 R80241 R88721 R92925 RAB10 RAB11A RAB11B RAB11FIP1 RAB11FIP5 RAB14 RAB18 RAB1A RAB1B RAB20
RAB21 RAB22A RAB23 RAB27A RAB28 RAB29 RAB2A RAB2B RAB31 RAB35 RAB39B RAB3C RAB3D RAB3GAP2 RAB3IP RAB40B RAB40C RAB42 RAB5B RAB6A RAB6C RAB7A RABEP1 RABGGTB RABL3
RABL6 RAC1 RACK1 RAD17 RAD23B RAD54L RAD9A RAE1 RALA RALB RALGAPA2 RALGAPB RALGPS2 RAMAC RANBP10 RANBP6 RANBP9 RANGAP1 RAP1A RAP1B RAP1GDS1 RAP2A RAP2C RARA RARG
RARS2 RASA1 RASA2 RASA3 RASAL1 RASAL2 RASGRP1 RASGRP3 RASSF1 RAVER2 RB1-DT RB1CC1 RBAK RBBP4 RBBP6 RBBP7 RBBP9 RBCK1 RBFA RBFOX2 RBM12 RBM12B RBM15 RBM19 RBM22
RBM23 RBM25 RBM26 RBM27 RBM33 RBM38 RBM39 RBM4 RBM45 RBM6 RBM7 RBM8A RBMS1 RBMS3 RBMX RBMX2 RBP1 RBPJ RBPMS RBSN RBX1 RC3H2 RCAN1 RCAN3 RCBTB2
RCHY1 RCL1 RCN1 RCN3 RCOR3 RDH11 RECK RECQL RECQL5 REEP1 REEP3 REEP4 REEP5 RELB RELT REPS2 RER1 RERE REST RETREG2 REXO2 RFC1 RFESD RFLNA RFLNB
RFT1 RGMB RGS12 RGS16 RGS2 RGS4 RGS7 RHBDD1 RHBDF2 RHBDL2 RHEBL1 RHOA RHOB RHOBTB3 RHOJ RHOQ RHOT1 RHOU RIC1 RICTOR RIF1 RIMBP2 RIMKLB RIMOC1 RIMS2
RIOK3 RIT1 RLIG1 RLIM RMDN2 RMDN3 RMND5A RNASEH2C RNASEK RNASEL RND3 RNF103 RNF11 RNF114 RNF115 RNF123 RNF126 RNF130 RNF139 RNF14 RNF141 RNF144A RNF144B RNF145 RNF149
RNF150 RNF168 RNF170 RNF187 RNF20 RNF207 RNF213 RNF26 RNF41 RNF6 RNF7 RNGTT RNPC3 RNPEP RO60 ROBO3 ROCK2 ROMO1 ROR1 RORA RORB RPA4 RPAIN RPAP3 RPE
RPF1 RPL11 RPL13 RPL13A RPL14 RPL15 RPL17 RPL18 RPL18AP3 RPL22 RPL22L1 RPL23 RPL26L1 RPL28 RPL29 RPL3 RPL31 RPL32P3 RPL35A RPL36 RPL36AL RPL37A RPL4 RPL5 RPL7
RPL7A RPL7L1 RPL8 RPLP0P6 RPLP2 RPN1 RPN2 RPP14 RPP25L RPRD1A RPRD2 RPS12 RPS14 RPS14P3 RPS15A RPS16 RPS19 RPS19BP1 RPS2 RPS20 RPS21 RPS23 RPS24 RPS26 RPS28
RPS29 RPS3 RPS3A RPS4X RPS6 RPS6KA2 RPS6KA3 RPS6KA4 RPS6KL1 RPS9 RPUSD2 RRAD RRAGC RRAGD RRBP1 RREB1 RRM1 RRM2B RRN3P1 RRN3P2 RRP12 RRP15 RRP36 RRP7A RSAD2
RSBN1 RSF1 RSKR RSL1D1 RSL24D1 RSPRY1 RSRC1 RSRC2 RSU1 RTCA RTCB RTF1 RTF2 RTL6 RTN1 RTN4 RTN4R RTP1 RTP4 RTRAF RUFY1 RUMY1 RUNDC3B RUNX1 RUNX2
RUSC1 RUSC1-AS1 RUSC2 RUSF1 RUVBL2 RWDD1 RWDD2B RWDD4 RXRG RYBP RYR1 S100A10 S100A13 S100A16 S100A2 S100A4 S100PBP S1PR3 SAAL1 SACK1A SACK1B SACK1H SACS SAFB2 SAG
SALL1 SALL2 SALL3 SAMD11 SAMD12 SAMD4B SAMD8 SAMD9 SAMHD1 SAMM50 SAMTOR SANBR SAP130 SAP18 SAP25 SAP30L SAR1A SAR1B SARAF SARDH SARNP SARS1 SAT1 SAT2 SATB1
SAV1 SBF1 SBF2-AS1 SBK1 SBNO1 SBNO2 SBSN SC5D SCAF11 SCAF8 SCAMP1 SCAMP2 SCAMP3 SCAMP4 SCAND1 SCAP SCARA3 SCARB1 SCARB2 SCARNA15 SCCPDH SCFD1 SCG3 SCML4 SCOC
SCP2 SCPEP1 SCRIB SCRN3 SCT SCYL1 SCYL2 SDAD1 SDC1 SDC2 SDC4 SDCBP SDF4 SDHAF4 SDHAP2 SDHC SDHD SDK1 SDK2 SDSL SEC14L1 SEC22A SEC22B SEC23A SEC23B
SEC23IP SEC24A SEC24B SEC61A1 SEC61A2 SEC61B SEC61G SEC62 SECISBP2L SEH1L SEL1L SEL1L3 SELE SELENOF SELENOH SELENOI SELENON SELENOS SELENOT SELENOW SELL SEM1 SEMA3A SEMA3C SEMA3E
SEMA3G SEMA4B SEMA4C SEMA4D SEMA4F SEMA6A SEMA6D SEMA7A SENP2 SENP3 SENP5 SENP6 SEPHS1 SEPHS2 SEPTIN10 SEPTIN11 SEPTIN2 SEPTIN6 SEPTIN7 SEPTIN7P2 SEPTIN8 SEPTIN9 SERBP1 SERF1B SERF2
SERINC1 SERP1 SERP2 SERPINA1 SERPINB1 SERPINB13 SERPINB6 SERPINE1 SERPINE2 SERPINH1 SERTAD1 SERTAD2 SERTAD3 SESN3 SET SETBP1 SETD1A SETD5 SETD6 SETD7 SETX SEZ6L SEZ6L2 SF1 SF3A1
SF3B1 SF3B6 SFI1 SFMBT1 SFPQ SFRP1 SFRP2 SFSWAP SFT2D2 SFTA3 SFXN1 SFXN3 SFXN5 SGCD SGF29 SGK1 SGMS1 SGMS2 SGO2 SGPL1 SGPP1 SGTB SH2B1 SH3BGRL SH3BGRL2
SH3BP2 SH3GL2 SH3GLB1 SH3GLB2 SH3KBP1 SH3PXD2B SH3RF2 SH3RF3 SH3TC1 SHB SHC3 SHE SHFL SHISA2 SHISA3 SHISAL1 SHLD2 SHMT1 SHOC2 SHOX2 SHPK SHROOM1 SHROOM3 SIAH1 SIDT1
SIGIRR SIGLEC15 SIGLECL1 SIGMAR1 SIK1 SIK3 SIKE1 SIL1 SIMC1 SINHCAF SIPA1 SIPA1L2 SIRPA SIX1 SIX5 SKA2 SKAP2 SKI SKIC8 SKIL SKP1 SLAIN2 SLAMF7 SLBP SLC10A4
SLC11A1 SLC11A2 SLC12A2 SLC12A3 SLC12A6 SLC12A8 SLC15A2 SLC15A4 SLC16A1 SLC16A10 SLC16A11 SLC16A14 SLC16A3 SLC16A6 SLC16A7 SLC16A9 SLC17A6 SLC17A9 SLC18B1 SLC19A1 SLC19A2 SLC19A3 SLC1A1 SLC1A4 SLC1A5
SLC20A1 SLC22A23 SLC22A5 SLC22A7 SLC23A2 SLC25A17 SLC25A21 SLC25A23 SLC25A28 SLC25A29 SLC25A32 SLC25A34 SLC25A36 SLC25A37 SLC25A4 SLC25A42 SLC25A45 SLC25A46 SLC25A5 SLC25A6 SLC26A1 SLC26A3 SLC26A6 SLC27A3 SLC27A4
SLC27A5 SLC29A1 SLC29A2 SLC29A3 SLC2A1 SLC2A10 SLC2A13 SLC2A14 SLC2A3 SLC2A4RG SLC2A6 SLC30A1 SLC30A4 SLC30A5 SLC30A7 SLC30A9 SLC31A1 SLC31A2 SLC33A1 SLC34A2 SLC35A2 SLC35A3 SLC35A4 SLC35B2 SLC35C1
SLC35D1 SLC35D2 SLC35E1 SLC35E3 SLC35E4 SLC35F2 SLC35F5 SLC35G2 SLC37A3 SLC37A4 SLC38A10 SLC38A12 SLC38A4 SLC38A7 SLC38A9 SLC39A1 SLC39A10 SLC39A11 SLC39A14 SLC39A3 SLC39A6 SLC39A8 SLC3A2 SLC40A1 SLC41A1
SLC41A2 SLC41A3 SLC43A1 SLC43A2 SLC43A3 SLC44A1 SLC44A2 SLC45A3 SLC45A4 SLC46A1 SLC46A3 SLC49A4 SLC4A11 SLC4A1AP SLC4A2 SLC4A3 SLC4A4 SLC52A2 SLC5A11 SLC5A6 SLC61A1 SLC66A1LP SLC66A3 SLC67A2 SLC6A15
SLC6A17 SLC6A6 SLC6A7 SLC75A1 SLC7A1 SLC7A11 SLC7A5 SLC7A6 SLC7A6OS SLC7A8 SLC8A1 SLC8B1 SLC9A1 SLC9A5 SLC9A6 SLC9D1 SLCO2A1 SLCO3A1 SLCO4A1 SLF1 SLFN13 SLFN5 SLIT3 SLMAP SLTM
SLU7 SLX1A SMAD3 SMAD4 SMAD5 SMAD7 SMAD9 SMAGP SMAP1 SMARCA1 SMARCA2 SMARCA4 SMARCA5 SMARCB1 SMARCC1 SMARCC2 SMARCD3 SMARCE1 SMC1B SMC2 SMC4 SMC5 SMCHD1 SMDT1 SMG1
SMG5 SMIM14 SMIM15 SMIM19 SMIM20 SMIM26 SMIM7 SMNDC1 SMOX SMS SMTN SMTNL1 SMU1 SMURF1 SMURF2 SMYD3 SNAI2 SNAP23 SNAP29 SNAP47 SNAPC3 SNAPC4 SND1-IT1 SNHG1 SNHG10
SNHG12 SNHG15 SNHG17 SNHG29 SNHG3 SNHG32 SNHG5 SNHG6 SNHG7 SNORA21 SNORA28 SNORA68 SNORD104 SNORD8 SNRNP48 SNRPA1 SNRPB SNRPD1 SNRPD3 SNTB2 SNTN SNU13 SNURF SNW1 SNX1
SNX10 SNX12 SNX13 SNX15 SNX17 SNX19 SNX2 SNX21 SNX25 SNX27 SNX3 SNX30 SNX33 SNX4 SNX5 SNX6 SNX7 SNX8 SOAT1 SOAT2 SOBP SOCS1 SOCS2 SOCS6 SOD2
SOFU1 SON SORBS1 SORL1 SORT1 SOWAHC SOX11 SOX2 SOX6 SOX9 SP110 SP140 SP3 SP8 SPACA1 SPACA6 SPAG11A SPAG16 SPAG9 SPAM1 SPARC SPART SPAST SPATA13 SPATA20
SPATA9 SPATC1L SPCS3 SPEG SPEN SPG21 SPG7 SPHAR SPHK1 SPIN1 SPIN4 SPINK6 SPIRE1 SPN SPNS1 SPOCD1 SPON2 SPOPL SPOUT1 SPPL2A SPPL3 SPRING1 SPRN SPRR2C SPSB1
SPTAN1 SPTBN1 SPTBN5 SPTSSA SPX SQLE SQSTM1 SRA1 SRBD1 SRD5A3 SREBF1 SREK1 SREK1IP1 SRGAP1 SRGAP2B SRGN SRP14 SRP72 SRP9 SRPRA SRPRB SRPX SRPX2 SRR SRRD
SRRM2 SRRT SRSF1 SRSF11 SRSF2 SRSF3 SRSF4 SRSF7 SRSF8 SRSF9 SS18 SSB SSBP1 SSBP2 SSC5D SSH1 SSH2 SSH3 SSPN SSR1 SSTR2 SSX2IP ST13 ST3GAL1 ST3GAL2
ST3GAL4 ST6GAL2 ST6GALNAC4 ST6GALNAC5 ST7 ST7L STAC2 STAG1 STAG2 STAG3L1 STAG3L2 STAMBP STAT1 STAU1 STAU2 STC1 STC2 STEAP1 STEAP1B STEAP3 STK10 STK11 STK11IP STK17A STK17B
STK24 STK26 STK35 STK36 STK38 STK38L STK39 STK4 STK40 STMN1 STMN3 STMP1 STOML1 STON1 STOX2 STRA6 STRADA STRAP STRIP2 STRN4 STT3A STUB1 STX16 STX17 STX18
STX1A STX3 STX6 STX7 STXBP1 STYX STYXL1 SUB1 SUCLG1 SUCLG2 SUDS3 SUGP2 SUGT1 SULF2 SULT1A1 SULT1A4 SULT4A1 SUMF1 SUMO1 SUMO2 SUMO3 SUN1 SUN2 SUN5 SUOX
SUPT16H SUPT20H SUPT4H1 SUPT6H SUPT7L SURF4 SUSD1 SUSD5 SUSD6 SUZ12 SV2A SVEP1 SVIL SYAP1 SYCE1L SYDE1 SYF2 SYK SYMPK SYNCRIP SYNGAP1 SYNJ2 SYNJ2BP SYNPO2 SYNRG
SYPL1 SYS1 SYS1-DBNDD2 SYT11 SYT12 SYT9 SYTL1 SYTL2 SYTL3 SYTL4 SYTL5 SYVN1 T58048 T70087 T78081 T89044 T97641 TAB1 TACC1 TACO1 TADA1 TAF1 TAF11 TAF12 TAF15
TAF1D TAF2 TAF9 TAF9B TAGLN TAL1 TAMM41 TANK TAOK1 TAOK3 TAP1 TAP2 TAPBP TAPBPL TAPT1 TAPT1-AS1 TARBP1 TASOR TATDN1 TAX1BP1 TAX1BP3 TBC1D1 TBC1D10A TBC1D13 TBC1D20
TBC1D23 TBC1D5 TBC1D7 TBC1D8 TBC1D8B TBC1D9 TBCB TBCE TBCEL TBCK TBL1XR1 TBL2 TBX18 TBX2 TBX5 TBX5-AS1 TBX6 TC2N TCAF1 TCAIM TCEA1 TCEA2 TCEA3 TCEAL2 TCEAL4
TCEAL8 TCEAL9 TCERG1 TCF12 TCF3 TCF4 TCF7L2 TCIM TCIRG1 TCL1A TCL6 TCN2 TCOF1 TCP1 TDG TDP2 TDRD3 TEAD1 TEAD4 TECPR1 TECR TEF TEFM TEK TELO2
TENM1 TENM2 TENM3 TENM4 TENT2 TENT5A TERF2IP TET2 TET3 TEX11 TEX14 TEX15 TEX35 TEX9 TFAP2A TFB2M TFDP1 TFDP2 TFEC TFG TFPI TFPI2 TFPT TFRC TGFA
TGFB1I1 TGFB2 TGFBR2 TGFBR3 TGFBRAP1 TGIF1 TGM6 TGOLN2 THAP10 THAP11 THAP2 THAP9-AS1 THBS1 THOC2 THRAP3 THRB THSD4 THTPA THUMPD1 THUMPD2 THUMPD3 THUMPD3-AS1 THY1 THYN1 TIA1
TIAL1 TIAM2 TIE1 TIGD3 TIGD4 TIMCC TIMM10 TIMM10B TIMM17A TIMM8A TIMM8B TIMP2 TIMP3 TIPARP TIPE1 TIPRL TJAP1 TJP1 TJP2 TK2 TKTL1 TLCD3A TLCD5 TLE2 TLE3
TLN1 TLN2 TLNRD1 TLR1 TLR7 TM2D1 TM4SF1 TM6SF1 TM9SF1 TM9SF2 TM9SF3 TM9SF4 TMA7 TMBIM1 TMC2 TMC6 TMCC1 TMCO6 TMED4 TMED5 TMED7-TICAM2 TMED8 TMEFF2 TMEM105 TMEM106B
TMEM106C TMEM109 TMEM121 TMEM126A TMEM129 TMEM131L TMEM132A TMEM132D-AS1 TMEM138 TMEM139 TMEM144 TMEM147 TMEM14A TMEM14B TMEM150B TMEM150C TMEM154 TMEM156 TMEM158 TMEM161A TMEM161B TMEM163 TMEM164 TMEM165 TMEM167A
TMEM168 TMEM170A TMEM170B TMEM171 TMEM175 TMEM176A TMEM176B TMEM18 TMEM181 TMEM182 TMEM183A TMEM183BP TMEM184B TMEM185AP1 TMEM185B TMEM198B TMEM200C TMEM201 TMEM203 TMEM214 TMEM219 TMEM230 TMEM234 TMEM242 TMEM245
TMEM248 TMEM25 TMEM250 TMEM255B TMEM258 TMEM259 TMEM260 TMEM263 TMEM267 TMEM268 TMEM33 TMEM39A TMEM39B TMEM40 TMEM41A TMEM41B TMEM43 TMEM44 TMEM45A TMEM50B TMEM51 TMEM54 TMEM62 TMEM63A TMEM63B
TMEM65 TMEM67 TMEM80 TMEM86B TMEM87A TMEM87B TMEM8B TMEM9 TMEM97 TMF1 TMOD1 TMOD2 TMOD3 TMPO TMPRSS2 TMSB15A TMSB4XP8 TMT1A TMT1B TMTC1 TMTC3 TMTC4 TMX1 TMX2 TMX3
TNC TNFAIP1 TNFAIP2 TNFAIP3 TNFAIP6 TNFAIP8 TNFRSF10A TNFRSF10B TNFRSF11B TNFRSF12A TNFRSF19 TNFRSF21 TNFRSF8 TNFRSF9 TNFSF12-TNFSF13 TNFSF15 TNFSF9 TNIK TNIP1 TNIP2 TNK2 TNKS TNKS2 TNPO1 TNPO2
TNRC18 TNRC6A TNRC6B TNRC6C TNS1 TNS4 TOB1 TOLLIP TOMM20 TOMM5 TOMM6 TOMM70 TONSL TOP1 TOP1MT TOP2A TOR1AIP1 TOR1B TOR2A TOR3A TOR4A TOX4 TP53 TP53BP1 TP53I11
TP53I13 TP53I3 TP53INP1 TP53INP2 TP53RK TP63 TPCN1 TPCN2 TPD52 TPD52L1 TPGS1 TPGS2 TPI1 TPM1 TPM2 TPM3 TPP2 TPPP3 TPR TPRA1 TPRG1 TPST1 TPST2 TPT1 TPTE
TRA2A TRA2B TRABD2A TRABD2B TRAF1 TRAF2 TRAF3 TRAF3IP2 TRAF3IP3 TRAF4 TRAF5 TRAF6 TRAK1 TRAK2 TRAM1 TRAM2 TRAPPC1 TRAPPC10 TRAPPC2L TRAPPC3 TRAPPC4 TRAPPC5 TRAPPC6A TRAPPC6B TREM1
TREML3P TRIB1 TRIB2 TRIL TRIM10 TRIM13 TRIM14 TRIM2 TRIM22 TRIM23 TRIM27 TRIM29 TRIM3 TRIM32 TRIM33 TRIM36 TRIM37 TRIM38 TRIM44 TRIM5 TRIM52 TRIM59 TRIM62 TRIM69 TRIM8
TRIO TRIP4 TRIQK TRIR TRIT1 TRMT112 TRMT13 TRMT1L TRMT2B TRMT5 TRMT61A TRNP1 TRO TROAP TRPC1 TRPM7 TRPS1 TRUB1 TSC22D1 TSC22D4 TSEN15 TSEN2 TSFM TSG101 TSHZ2
TSHZ3 TSKU TSLIG2 TSLIG3A TSLIG3B TSN TSPAN11 TSPAN13 TSPAN14 TSPAN18 TSPAN2 TSPAN3 TSPAN4 TSPAN5 TSPEAR TSPO TSPY1 TSPYL1 TSSK2 TSTD2 TTC14 TTC17 TTC19 TTC23 TTC27
TTC28 TTC28-AS1 TTC3 TTC31 TTC32 TTC33 TTC39C TTC5 TTLL12 TTLL4 TTLL5 TTLL7 TTPAL TTTY1B TTYH3 TUBA1A TUBA3D TUBB TUBB2A TUBB2B TUBB3 TUBB4B TUBB6 TUBGCP2 TUFT1
TULP3 TULP4 TUSC3 TWF1 TWF2 TWIST1 TWSG1 TXLNGY TXN TXNDC5 TXNDC9 TXNIP TXNRD2 TXNRD3 TYMP TYMS TYRO3 TYRP1 TYW1 U2AF1 U2AF2 U2SURP U31738 U52827 U53823
U58658 UACA UAP1L1 UBA5 UBA52 UBAP2 UBAP2L UBBP2 UBC UBE2A UBE2B UBE2D3 UBE2E3 UBE2G1 UBE2G2 UBE2H UBE2I UBE2J1 UBE2J2 UBE2K UBE2L3 UBE2L6 UBE2N UBE2O UBE2V2
UBE2W UBE2Z UBE3A UBE3C UBE4B UBFD1 UBIAD1 UBL5 UBL7 UBQLN1 UBQLN2 UBR1 UBR2 UBR3 UBR4 UBR5 UBR7 UBTF UBXN2B UBXN7 UCHL1 UCHL3 UCHL5 UCK1 UCK2
UCP3 UEVLD UFC1 UFD1 UFM1 UGCG UGGT1 UGGT2 UGP2 UGT1A1 UGT1A3 UGT1A7 UGT1A9 UHMK1 ULBP1 ULBP2 ULBP3 ULK1 ULK2 UNC119B UNC50 UNC5B UNC5D UNG UNK
UPK3A UPRT UQCC2 UQCC5 UQCC6 UQCR10 UQCR11 UQCRB UQCRC2 UQCRFS1 UQCRH UQCRQ URGCP URI1 URM1 USF3 USH1C USO1 USP1 USP14 USP16 USP21 USP22 USP24 USP25
USP30 USP31 USP33 USP34 USP35 USP36 USP38 USP39 USP4 USP47 USP48 USP51 USP53 USP8 USP9X UST UTP14A UTP20 UTP23 UTP4 UTRN UVSSA UXS1 UXT VAMP1
VAMP5 VAMP7 VAMP8 VANGL1 VANGL2 VAPA VAPB VARS2 VASH1 VASN VASP VAT1L VAV3 VBP1 VCAM1 VCAN VCL VCP VCX2 VDAC3 VEGFA VEGFC VEPH1 VEZF1 VEZT
VGLL3 VGLL4 VIPAS39 VLDLR VMA12 VMA21 VNN1 VOPP1 VPS13A VPS13B VPS16 VPS26A VPS26B VPS33A VPS35 VPS37A VPS41 VPS45 VPS4B VPS50 VPS51 VPS53 VPS8 VRTN VSNL1
VTA1 VTI1B VWA1 VWDE W04694 W18186 W23691 W26593 W56760 W58461 W58601 W60691 W72466 W80457 W86781 W90446 WAC WARS1 WARS2 WASF1 WASH3P WASHC1 WASHC3 WASHC5 WASL
WDFY1 WDFY3 WDHD1 WDR1 WDR24 WDR25 WDR26 WDR27 WDR36 WDR4 WDR41 WDR47 WDR48 WDR54 WDR73 WDR81 WDR86 WDR90 WDR91 WEE1 WFDC2 WFDC21P WFDC3 WFS1 WHRN
WIPF1 WNK1 WNT10B WNT16 WNT5A WNT5B WRAP73 WSCD1 WWC2 WWOX WWTR1 WWTR1-AS1 X69637 XAGE1B XIAP XK XKR6 XPNPEP1 XPNPEP3 XPO7 XPR1 XRCC5 XRN2 XXYLT1 XYLB
YAP1 YARS1 YBX1 YBX3 YES1 YIF1A YIF1B YIPF2 YIPF5 YIPF6 YME1L1 YOD1 YPEL5 YTHDC1 YTHDC2 YTHDF1 YTHDF3 YWHAB YWHAE YWHAH YWHAQ YY1 ZAR1 ZBBX ZBED10P
ZBED5 ZBED6 ZBED8L ZBTB1 ZBTB10 ZBTB21 ZBTB33 ZBTB38 ZBTB39 ZBTB4 ZBTB40 ZBTB44 ZBTB46 ZBTB47 ZC3H11A ZC3H12A ZC3H12C ZC3H13 ZC3H14 ZC3H8 ZC3HAV1 ZCCHC10 ZCCHC2 ZCCHC24 ZCCHC7
ZCRB1 ZDHHC13 ZDHHC17 ZDHHC24 ZDHHC7 ZDHHC8 ZDHHC9 ZER1 ZFAND3 ZFAND5 ZFAND6 ZFAS1 ZFC3H1 ZFHX2 ZFP1 ZFP28 ZFP82 ZFPM2 ZFR ZFR2 ZFTRAF1 ZFYVE1 ZFYVE9 ZHX1 ZKSCAN1
ZKSCAN5 ZMAT3 ZMIZ1 ZMIZ2 ZMPSTE24 ZMYM2 ZMYM3 ZMYM4 ZMYM6 ZMYND8 ZNF10 ZNF107 ZNF12 ZNF133 ZNF142 ZNF160 ZNF17 ZNF174 ZNF18 ZNF184 ZNF195 ZNF207 ZNF208 ZNF22 ZNF227
ZNF230 ZNF24 ZNF250 ZNF252P ZNF260 ZNF264 ZNF266 ZNF268 ZNF274 ZNF276 ZNF277 ZNF280B ZNF281 ZNF300 ZNF302 ZNF322P1 ZNF329 ZNF398 ZNF407 ZNF407-AS1 ZNF410 ZNF414 ZNF416 ZNF423 ZNF428
ZNF436 ZNF443 ZNF445 ZNF469 ZNF486 ZNF490 ZNF496 ZNF500 ZNF501 ZNF502 ZNF507 ZNF512 ZNF519 ZNF521 ZNF530 ZNF550 ZNF552 ZNF566 ZNF576 ZNF593 ZNF598 ZNF599 ZNF614 ZNF618 ZNF627
ZNF629 ZNF644 ZNF652 ZNF662 ZNF664 ZNF688 ZNF696 ZNF700 ZNF703 ZNF704 ZNF706 ZNF709 ZNF721 ZNF738 ZNF74 ZNF740 ZNF746 ZNF75A ZNF765 ZNF766 ZNF767P ZNF783 ZNF789 ZNF79 ZNF800
ZNF805 ZNF818P ZNF821 ZNF827 ZNF83 ZNF830 ZNF91 ZNG1A ZNHIT1 ZNHIT6 ZNRF1 ZPLD1 ZRANB2 ZRANB3 ZSCAN18 ZSCAN31 ZSCAN9 ZSWIM6 ZSWIM7 ZWILCH ZYG11B ZYX ZZZ3

Down-regulated or lower (20):
1552563_A_AT, AI307713, ALKBH7, AW081098, BC026007, ERVFRD-1, FOXE1, HS6ST1, KDF1, KRT33A, KRT40, KRTDAP, LOC100126784, MUSK, N39230, RPLP1, SPATA31E1, TNNI2, TRIM11, UNC13D
